CPC006 PC3 24H-tyrphostin ag 1478-56.78
Homo sapiens, Enrichr library LINCS L1000 Chem Pert

Set type: genes differentially expressed after treatment with a drug or compound
Resource: https://clue.io/

Up-regulated or higher (101):
- DSG1 (desmoglein 1)
- HK1 (hexokinase 1)
- RBKS (ribokinase)
- RPS6 (ribosomal protein S6)
- GRSF1 (G-rich RNA sequence binding factor 1)
- CYP2R1 (cytochrome P450 family 2 subfamily R member 1)
- ANKRD26 (ankyrin repeat domain 26)
- IGHM (immunoglobulin heavy constant mu)
- PTPRC (protein tyrosine phosphatase receptor type C)
- CYP2W1 (cytochrome P450 family 2 subfamily W member 1)
- COLGALT2 (collagen beta(1-O)galactosyltransferase 2)
- TRAPPC3 (trafficking protein particle complex subunit 3)
- AKR1C2 (aldo-keto reductase family 1 member C2)
- THAP11 (THAP domain containing 11)
- CHEK2 (checkpoint kinase 2)
- ETV2 (ETS variant transcription factor 2)
- ELAVL1 (ELAV like RNA binding protein 1)
- H4C1 (H4 clustered histone 1)
- CROCC (ciliary rootlet coiled-coil, rootletin)
- ATF7IP (activating transcription factor 7 interacting protein)
- ACAP1 (ArfGAP with coiled-coil, ankyrin repeat and PH domains 1)
- ADGRD2 (adhesion G protein-coupled receptor D2)
- SDHAF3 (succinate dehydrogenase complex assembly factor 3)
- ACTB (actin beta)
- BTF3P11 (basic transcription factor 3 pseudogene 11)
- ADH5 (alcohol dehydrogenase 5 (class III), chi polypeptide)
- ACAN (aggrecan)
- SNCA (synuclein alpha)
- ABR (ABR activator of RhoGEF and GTPase)
- LIMCH1 (LIM and calponin homology domains 1)
- COPS7A (COP9 signalosome subunit 7A)
- CAT (catalase)
- LINC03124 (long independently transcribed non-coding RNA 3124)
- HS2ST1 (heparan sulfate 2-O-sulfotransferase 1)
- MNAT1 (MNAT1 component of CDK activating kinase)
- DNAH9 (dynein axonemal heavy chain 9)
- PLS1 (plastin 1)
- ARID1A (AT-rich interaction domain 1A)
- CAV2 (caveolin 2)
- UBQLN2 (ubiquilin 2)
- IGF1R (insulin like growth factor 1 receptor)
- NEU2 (neuraminidase 2)
- EZH1 (enhancer of zeste 1 polycomb repressive complex 2 subunit)
- PRPH (peripherin)
- JPT2 (Jupiter microtubule associated homolog 2)
- COQ8B (coenzyme Q8B)
- BEX4 (brain expressed X-linked 4)
- ALDH1L1 (aldehyde dehydrogenase 1 family member L1)
- RETREG2 (reticulophagy regulator family member 2)
- MSX1 (msh homeobox 1)
- EPN2 (epsin 2)
- ATP6V0C (ATPase H+ transporting V0 subunit c)
- ESR2 (estrogen receptor 2)
- ALDH6A1 (aldehyde dehydrogenase 6 family member A1)
- RSU1 (Ras suppressor protein 1)
- UBE2C (ubiquitin conjugating enzyme E2 C)
- FNDC3B (fibronectin type III domain containing 3B)
- DAP (death associated protein)
- RAD50 (RAD50 double strand break repair protein)
- FAM131B (family with sequence similarity 131 member B)
- DNMT3L (DNA methyltransferase 3 like)
- C2CD5 (C2 calcium dependent domain containing 5)
- SSBP2 (single stranded DNA binding protein 2)
- EPOR (erythropoietin receptor)
- RPA2 (replication protein A2)
- GCFC2 (GC-rich sequence DNA-binding factor 2)
- PHKB (phosphorylase kinase regulatory subunit beta)
- CCNA2 (cyclin A2)
- MAIP1 (matrix AAA peptidase interacting protein 1)
- GTSE1 (G2 and S-phase expressed 1)
- FSCN1 (fascin actin-bundling protein 1)
- DPT (dermatopontin)
- ASRGL1 (asparaginase and isoaspartyl peptidase 1)
- TAF1A (TATA-box binding protein associated factor, RNA polymerase I subunit A)
- EIF3A (eukaryotic translation initiation factor 3 subunit A)
- POLE2 (DNA polymerase epsilon 2, accessory subunit)
- GDI2 (GDP dissociation inhibitor 2)
- ACKR4 (atypical chemokine receptor 4)
- FBXW11 (F-box and WD repeat domain containing 11)
- CCDC87 (coiled-coil domain containing 87)
- DCAF10 (DDB1 and CUL4 associated factor 10)
- JUN (Jun proto-oncogene, AP-1 transcription factor subunit)
- FUS (FUS DNA/RNA binding protein)
- HPRT1 (hypoxanthine phosphoribosyltransferase 1)
- CYP2J2 (cytochrome P450 family 2 subfamily J member 2)
- TALDO1 (transaldolase 1)
- CCND1 (cyclin D1)
- APOE (apolipoprotein E)
- TANC2 (tetratricopeptide repeat, ankyrin repeat and coiled-coil containing 2)
- GRID2 (glutamate ionotropic receptor delta type subunit 2)
- CASP10 (caspase 10)
- CELSR3 (cadherin EGF LAG seven-pass G-type receptor 3)
- CPA4 (carboxypeptidase A4)
- CALM1 (calmodulin 1)
- DSE (dermatan sulfate epimerase)
- RTN3 (reticulon 3)
- CCND2 (cyclin D2)
- VWA7 (von Willebrand factor A domain containing 7)
- CD40 (CD40 molecule)
- PCK2 (phosphoenolpyruvate carboxykinase 2, mitochondrial)
- TM4SF4 (transmembrane 4 L six family member 4)

Down-regulated or lower (145):
DNAJC22, LAMP5, H2AC6, CIAPIN1, ATP5MJ, MIA2, ASB8, CEP85, DRAM1, DNAJC1, SPAG7, ACSBG1, CLU, IKBKE, BDH2, ANXA5, APAF1, C7, NRAS, DSG2, GPATCH3, BATF, ADAMTS7, SLC5A6, ANKRD36BP2,
EEF1D, PRDM2, CEP68, GFI1B, KIFBP, COX6A1, ITGB5, PSG6, TENT4A, ARMC8, WASF3, FCAR, EPHB1, BCL6, ACTB, EGFR, PLPP1, ADAM5, ATP8B4, FXYD3, DAXX, DLX4, CD47, HADHA, GTF2A1,
ELMO1, GPX7, ZC2HC1C, PDE4DIP, PTPRC, GK, DEGS1, CROCCP3, ALOX12, ADGRE3, ANKHD1, GUCY1A2, TIMM9, GABRR2, ARL1, PRPF18, H2AC4, ZNF451, LSR, ENSA, CD84, BTBD7, FOLH1, CD86, BTN3A1,
DUSP3, CNTLN, AMDHD2, ARL3, OXCT1, AMD1, AKT1, CDC16, CHRNA3, KYAT3, HMGCS1, COX5B, AMH, CHIC2, EED, PRUNE1, ATG4B, FN1, CHRNA4, C2CD2, RPL39L, MBTPS1, CES3, IFNA14, ATF1,
GRK3, STAT5B, GMIP, ARHGEF40, H2AC8, DBN1, H2BC5, CYP2C9, DCTN3, CADM4, COL16A1, C19orf53, CCDC40, C2, COL11A1, DNAJC6, DCAKD, CCL8, CRYBB1, ANKRD27, ACTR5, CALR, FERMT2, HROB, PUF60,
APC2, NENF, CDKL5, CYP1A1, CALU, LAGE3, PSME2, CAPRIN1, ASB1, ITIH4, PEA15, B4GALT4, COL5A1, CHD9, ACAD8, CSRNP2, HNRNPH3, GABRG2, CACNB1, COL10A1
